Gene list: BRD-K64264170
Species: Homo sapiens
Database: Harmonizome dataset LINCS L1000 CMAP Chemical Perturbation Consensus Signatures
Set type: small molecule perturbation
Association: gene-small molecule associations by differential expression of gene following small molecule perturbation
Measurement: gene expression by L1000 assay

Increased expression (223):
UBE2L6 FEZ1 HDAC4 PSMB8 HADHA COLEC12 CAT OSBPL11 ATP5IF1 IFI16 ENOSF1 FBXL5 PSMB9 LDHA VAMP5 COQ3 FYN SMARCD3 PBK AK1 CTSB NYNRIN PPP1R1A BMERB1 NIPSNAP1
S100A3 SLC25A20 PGAP1 TRAPPC10 H1-2 GJA1 CLEC2D TNNI3 BTN3A3 XPO1 NAA11 SOHLH2 ZDHHC13 COASY CLK2 PHKB SEC23A ERCC5 MYO10 TWSG1 APOL6 NELFE MTMR1 MAP2K6 STX16
GYG2 RAMP2 RTCA PLCL2 HCP5 POP4 HLA-B ACTA2 S100A4 PYGL CIDEC KLHDC2 ADGRG2 AKAP11 FBN1 RARRES1 MAF RSU1 PRRX2 REC8 PRCP SDHC SRGN ASCC3 VPS54
TMEM74B PHF11 PSME1 PCDHGA3 ABCD3 DECR1 DPY19L1P1 ANKRA2 CBR4 EFNB3 HOXD10 PRRX1 ACTG2 DTNA ATAT1 PLA2G2A KRCC1 RCN2 SLC7A7 CASP7 CRNN ESPL1 TIA1 TBX1 NIPSNAP2
HACD2 DCTN2 MYOZ1 SUCLA2 TP53I3 IGFBP3 HOXD11 RAP1GAP ADIPOQ BUB1B TBL2 HS2ST1 ADAM9 NIT1 TMX4 CRYAB DRC11 YES1 GPR161 SUPT20H E2F5 LEF1 MDFIC SNRNP27 GBP1
PPP1R8 IRF2 ZBED5 MOB1A UBE2A EFEMP1 DCPH1 ZNF106 GAS1 SEC24B SMPD1 GBP2 DHX29 RALYL NUDT6 CA3 ARPC5 KPNA3 SLC30A5 DCTN3 IFNG DYNLT1 TCEA2 GNAL KIF2A
HROB RAP1B HSD17B1 RHCG PARP4 COMMD3 SAP30 LPIN1 SSBP2 GPX3 PLIN1 ECI2 SNED1 NSG1 ACYP2 FAM107A UPK1B APOO CD99 B2M TUBG1 CEP68 H2BC21 NDUFV2 TMEM187
LINC00623 CLIP3 BTN3A1 SCRG1 TMEM131 S100A13 DOCK9 RNF7 MFGE8 ZDHHC14 PCOLCE2 TGDS ZBTB5 ING2 NUP107 HIPK1 PSRC1 ECH1 LTBP1 CAPRIN1 STX12 SLC25A24 SYNRG ALOX5 LRRC36
PACRG SPG11 IL32 FGD1 ITK HERC1 KIF11 CDC25B RHOT1 ATP2C1 ACOT13 CASP6 BAZ1B PIR MOCS2 APOBEC3G PLAAT4 TMEM14A ACTN2 C1GALT1C1 AGT ETFDH GTF3C5

Decreased expression (299):
PTPN1, HTR1E, ETS2, RAB3GAP1, BDH1, LPAR4, ADGRE3, CPNE1, IER2, TRPV5, SSTR3, UNC13A, ACE2, RYBP, ABCB1, SLC8A2, FLCN, IGF2BP1, MYF5, NUFIP1, LHPP, ZNF787, SLC18A1, ADGRB3, FOXO3,
CNPPD1, FFAR2, KPNA1, ADGRE2, PPP3R1, LDAF1, UAP1L1, PLXNA2, H1-0, GLOD4, SH2D3C, STAU1, MRM3, EGR1, LILRA2, DDX27, GATAD2A, SCN2B, SULT4A1, MYO1C, SLC25A37, INHBC, KIAA0319L, CCNJL, SOWAHC,
ATP2A3, OR2B2, NUDT7, ELAVL3, GNL3L, CC2D2B, NOP2, GNA12, UBIAD1, KIF3B, KHDRBS3, ENOX1, THBD, SIRPB1, DNMT3B, CHML, CDK5R2, MYOG, LAT2, TPD52L2, CDK6, PPP6R3, STXBP2, HUNK, SLC44A1,
RRP12, CLDN6, GABRD, IPPK, CRX, EXOSC5, ARF6, KLF7, PIH1D1, DCAF16, LAS1L, LINC00474, NEFM, CYP11B2, CDC42EP2, SPRY4, STIP1, TNN, ERGIC3, CHST7, EPB41L4B, ATG10, COA7, DDAH1, FRMPD4,
IL1RAPL1, SDC4, DLX2, BAHCC1, ZBTB43, KIF1A, ZMAT4, SEM1, CDC42SE1, CPA4, HNRNPA0, AHCTF1, CGREF1, QTRT1, KLF2, C7, PPP1R15A, NOP10, NME3, SLC28A1, DCAF13, SATB2, SMG1, CRK, ZBTB24,
CHST8, FOS, SLC12A3, TRMT112, TRPV6, HTR2A, SMG7, RAP1GAP2, NALF1, KCNK3, RPH3A, TSC22D3, WRNIP1, SNAP91, MTUS2, ISG20L2, CNPY4, LILRA3, TAF1D, CCDC9, CNOT7, DOHH, BBC3, PTPRT, JUP,
SCAI, DLGAP2, TAS2R3, PLCB4, SFXN3, CDH15, FOXO4, NOC3L, ANKRD49, SERPINF2, LHCGR, MEGF9, JUND, TMEM147, CRYGD, ART4, CACNG3, ZNF444, VPS11, HTN1, FBXO7, NELL1, LTK, MUC7, MYH15,
QTGAL, SLC22A13, CAPN6, STARD13, CERS4, TUBD1, NRIP2, DUSP5, MX2, IQCC, LDB1, KBTBD11, RAB38, AAR2, ZNF506, PRDM14, SIGLEC15, CDHR1, VPREB1, SEMA6A, MYL10, HSPA9, GPBP1L1, RGS5, RSL1D1,
JUNB, NR1H4, GDAP1, FBXW7, PPEF1, ZXDB, ETV3, FSCN3, BSDC1, CYSLTR1, AEN, PSD, BLK, ZNF224, C2CD2L, SLC30A3, LOC202181, EGOT, SLCO4A1, EGLN2, NLRP3, HEATR1, FCHO1, CLSTN3, CNKSR2,
TAS2R16, SDAD1, LITAF, CCL23, BCAS1, ARFGEF2, MYT1L, CELF3, TOP1, UPF1, COX6A1, NMBR, CHST15, SPATS2L, IRAK3, ATF7, CACNA1D, CACNA2D3, GUCY1A1, TSPAN2, HTN3, PTEN, SYCP1, GPR52, RAB8A,
AGTR2, BRD2, FOSL1, STK16, FAR2, NME6, CEBPB, DBH, RTF2, KXD1, LILRA1, CLIC1, ENTREP2, CTDSPL, NDUFAF7, EPHA2, SAE1, DENND3, GP1BB, POLR1D, ACTR5, SCGB2A2, FCN1, SYN3, YARS1,
SPOUT1, PRG2, DDX21, PHF24, PPAN, CRCP, TBL1Y, TNS3, AOC4P, MLF2, APOLD1, S100A14, MICAL1, SHC3, MEF2D, TBXA2R, PELI2, KCNV1, ENC1, CTNNBL1, TTBK2, SERPINI2, HECW1, FABP2
